GPBAR1 knockdown 96h A549
Homo sapiens, Enrichr library L1000 Kinase and GPCR Perturbations

Set type: genes differentially expressed after knockdown, knockout, mutation or overexpression of the named gene
Resource: https://clue.io/

Up-regulated or higher (300):
PPP4R2, SNX13, DCAKD, ARSD, DNAJC17, MILR1, LPAL2, RNF39, EFCAB14, ZNF322P1, FBXW10B, ZNF696, RAB40A, RHPN1-AS1, DNAJC28, VCPIP1, RGS11, CSF2, POU6F2, TACR3, GBX2, AZGP1P1, MTRF1, CLDND1, AFF1,
OR3A1, IGF2BP2, DNAH6, P2RY4, UBR5, CCDC57, JRKL, RBM41, GLRA1, TAAR5, KLHL22, WIZ, MBD1, SUPT7L, FEM1B, WIPI2, GPR75, TAF13, ZNF345, C22orf46P, PGLYRP4, PKD2L2, EPM2A, IL25, ZXDC,
GYPE, VPS54, TMEM186, FLT3, KCNC3, OAZ1, RHBDL1, IL12RB1, RBM6, CYP7A1, IFNA6, GLYR1, STRN, ABO, FRYL, ZNF394, GRIN2C, KLF8, GABRR2, TRAF3IP2, BAHD1, ERAP1, APAF1, ZNF225, LMX1B,
ZNF221, YY2, CFHR4, XIAP, TBL1Y, TCF20, WSCD2, LINC01558, BTRC, COQ7, CNOT6, RBM8A, DOP1A, EDC3, ERP44, CLDN11, KIAA0930, CNR2, LILRB3, TET3, EOGT, NFRKB, PSG4, TCEAL4, QSER1,
LRRK1, TECPR2, FBXL12, MYH15, N4BP1, SFSWAP, RUNX1, DHDDS, GPR27, HCG4B, H6PD, ANGPT4, PTPRO, MRPL40, SYF2, LOC100507164, ZNF768, DCX, IL3RA, MPIG6B, NEUROG2, EHMT1, LOC100130331, TBX1, TEX11,
ATP6V1C1, PIN1P1, ZNF549, NCSTN, CUL9, B3GALT1, LATS1, OR2B6, CIRSR, MAPK4, AAK1, LUZP1, JRK, BRSK2, PSG11, CPAP, TUBB3, PLA2G2F, STK38, SH2B2, EPHA3, ADM2, MYO1C, ZBTB39, ARK2N,
CDC14A, SNAPC4, DCSTAMP, TBXA2R, GPR88, CCDC88A, LMAN2, ONECUT1, CTIF, ANKRD26, MAP7D3, TOX4, GHRHR, MORC2, GAB1, ACVR1B, PDE12, GRM8, ZNF79, MANEA, TEX28, PRDM10, EXOC1, ZNF614, TBX5,
CFHR2, THRAP3, UCP1, SNX27, FBXL18, CHRM3, CACNA2D1, ETV3, PLEKHO2, CIITA, WNT3, ITGA2, ZNF460, KCNJ9, ERN2, LOC100131510, RPS7, POMT1, PIK3R3, ADD2, LOC100130741, MMP1, LCMT1, SIK2, ZNF7,
TAF5L, PARP8, ALX4, PSME3IP1, PBX3, S100A5, CYSLTR2, UTS2, ASMTL-AS1, ZKSCAN1, GLP1R, GPR50, KCNJ14, CTNS, PRR14L, SLC17A4, TAF1, RREB1, PKLR, ZNF550, EEF2KMT, TSC1, IL26, NEUROG3, ANXA2P1,
TNFRSF10D, SMAD5-AS1, PCDHGA11, TSPAN9, WFDC8, KIAA1654, LY6G6D, SHC3, CSF1, ZNF480, ADRA1A, USP46, ALDH1L1, TUB, UST, CDK2AP2, FBXO21, EPB41L4A-DT, PRDM2, CDK13, HNRNPA3, GAST, KMT2D, MTMR8, NCS1,
POU4F3, SAMD4B, NLGN4Y, GRTP1, HTR5A, P2RY10, MED20, DLGAP4, ATG5, GPLD1, DPYSL4, IFT54, MATN1, TGFBRAP1, PPIB, SS18, JPH3, OR2J2, ZNF510, FETUB, CLK3, CPLANE2, STX6, DNAJC13, HES2,
CAT, HS3ST3B1, RXFP3, PDE7B, UBR2, TRIM10, SCNM1, MLLT10, H4C13, VPS45, GPATCH2L, MAGOH2P, HCN4, NMT1, SLC2A6, RNF2, AFDN, NCDN, RPS20, RAPGEF3, CRTAC1, KIF25, EIF4EBP2, HRH3, TCFL5

Down-regulated or lower (300):
ABCB4 ABCB8 ABCD4 ABHD14A ACADS ACOT8 ACR ADRA1D ADTRP AKR1B1 AKR7A2 AMIGO2 AMOT ANAPC1 APPBP2 APPL2 APRT ARF3 ARID4B ARL5A ASCC1 ASF1B ASIC2 ASMT ATP5F1A
ATP5F1B ATP5MC3 ATP5PO ATP8B3 ATP9B ATXN2L B3GALT2 BHLHE40 BIN3 BIRC5 BLMH BOLA1 C11ORF48 C1D C1orf174 C5orf15 CACNG1 CALU CBX8 CCNJ CD320 CD81 CDC20 CDC23 CDC25B
CDCA8 CDH19 CDK16 CERS2 CHCHD3 CHRNA6 CIAPIN1 CKMT2 CLASP2 CLUL1 CMC2 CNOT9 COX8A CPLX2 CPS1-IT1 CRYGC CTDSP1 CUBN CUL3 CUTC DCAF11 DDX28 DDX39A DDX51 DDX54
DNAJC22 DNPH1 DPAGT1 DRG1 DUS2 DYNC1LI1 EEF1G EFNA4 EIF2B1 EIF2B2 ELAC2 EML3 ERCC2 EWSR1 EXOC6B F10 FADS1 FAM110D FANCC FASLG FASTKD2 FBRS FBXL15 FBXO24 FCF1
FGB FHIP2B FOXM1 FRG1 FSHR FTSJ1 FZR1 GABARAP GADD45GIP1 GALK1 GAPDH GCH1 GDF10 GDF15 GFRA2 GJA9 GLP2R GMPPA GNAS GPR135 GPX5 H2AC25 H2BC11 HAUS4 HAUS5
HCRTR1 HDAC4 HDAC6 HGD HMBS HOXD11 HOXD9 HPRT1 HRC HSD3B1 HSPA6 HSPA9 ICMT IL21R IL22 ISCU IST1 ITGAL KBTBD2 KDSR KIF15 KIFC3 KLF12 KPNA2 LHPP
LIPC LRRC20 LSM2 LSM4 LYZL6 MAGEH1 MAP3K9 MECR METTL2B MGMT MIA2 MLEC MROH9 MRPL12 MTMR6 MUL1 NCAPH NCKIPSD NCOA3 NDC1 NDE1 NDST4 NDUFB2 NEK7 NFKB2
NIN NOC4L NOP56 NR0B1 NT5M OGFOD2 OGG1 OR7A17 PAFAH1B3 PAK6 PANK4 PARD3 PBX2 PCDHA3 PCF11 PCIF1 PCNP PDCD2 PDLIM2 PEPD PFKM PGK2 PHGDH PIK3C2G PITPNM1
PKMYT1 PLA2G4A PLK4 PLSCR1 POLE POLQ PPP1CC PRAF2 PRCP PRDX3 PRRC2A PSMB5 PUDP PXMP2 PYCR1 PYGL PZP R3HCC1 R3HDM1 RAB3GAP2 RAD9A RASAL2 RETREG2 RNASEH2A RPL13A
RPL15 RPL21 RPL24 RPL30 RPL32 RPS10 RPS15 RPS29 RTCB RXRG S100A4 SBNO1 SCARB1 SCN7A SDHB SELENOF SENP3 SETD1A SIGIRR SLC16A4 SLC18A1 SLC25A11 SLC25A12 SLC2A4 SLC2A4RG
SLC35C1 SLC35F6 SLCO5A1 SMPD2 SOX12 SP140 SPATS2 SPCS1 SPINT2 SSR3 ST8SIA5 STK16 SUMO4 SVEP1 TADA3 TDG TEX264 THSD7A TIAL1 TIMM17B TIMM9 TK2 TMEM115 TMEM134 TMEM94
TNS2 TPI1 TPT1 TRPC4 TSKS TSPAN4 TSSK1B TXN2 TXNRD1 TXNRD2 TYMS UBR7 USP14 VEGFB WDR11 WDR59 ZBP1 ZCCHC8 ZDHHC18 ZFP36L1 ZMYM3 ZNF239 ZNF41 ZNF484 ZNF783
